Set: Phosgene 6371 mouse GSE2565 sample 3611
Species: Mus musculus
Database: Enrichr library Drug Perturbations from GEO
Study: GSE2565
Set type: genes differentially expressed after treatment with a drug or compound
Resource: http://www.ncbi.nlm.nih.gov/geo/

Up-regulated or higher (243):
1200015M12Rik, 1200016E24RIK, 3930401B19Rik, Acta2, Actc1, Actg1, Adamts1, Ahsa1, Akap12, Akr1b8, Alas1, Aldh1a1, Aldh1a7, Amd1, Aox1, Aqp5, Areg, Por, Arid5a, Atf3, Atf4, Atp8a1, AY036118, Bach1, Bag3,
BC094435, Bcar3, Bhlhe40, Bpifa1, Bpifb1, Brd2, Bsg, Btg1, Btg2, C3, C4b, Cacybp, Ccn1, Ccn2, Ccnl1, Cd24a, Cdkn1a, Cebpb, Cebpd, Chchd2, Chchd2l2, Chi3l1, Chka, Chordc1, Ckb,
Clic4, Clk1, Clu, Cnbp, Cnn1, Cp, Creg1, Cst3, Ctla2a, Cyp2a5, Cyp2b10, Cyp2f2, D17H6S56E-5, Dcn, Ddit3, Ddit4, Ddx3x, Ddx6, Dedd2, Dnaja1, Dnaja4, Dnajb1, Dnajb4, Dnajb9, Dstn,
Dusp1, Dusp16, Dusp6, E430024C06RIK, Edn1, Egr1, Eif1, Eif5, Emp2, Epha2, Ero1a, Errfi1, Esd, Ezr, Fau, Fdx1, Fgfbp1, Fos, Foxj1, Fth1, Ftl1, Gclc, Gclm, Gdpd3, Gm13363,
Gm5526, Gm6788, Gsn, Gsta4, Gsto1, H2-Ea, H2-T23, H3f3b, Hbb-b1, Hbegf, Herpud1, Hes1, Hmgcs1, Hmox1, Hp, Hsp90aa1, Hsp90ab1, Hsp90b1, Hspa1a, Hspa1b, Hspa5, Hspa8, Hspb1, Hspd1, Hspe1,
Hsph1, Ier2, Ier3, Ifrd1, Igfbp6, Inpp5j, Jdp2, Jun, Junb, Jund, Klf2, Klf4, Klf6, Klf9, Krt18, Krt19, Krt8, Larp4b, Lgals3, Litaf, Lpin2, Maff, Mafk, Malat1, Mat2a,
Mbd1, Mcl1, Mdm2, Mknk2, Msmo1, Mt1, Mt2, Muc5b, Myl6, Nab2, Nfe2l2, Nfkbia, Noct, Myc, Arc, Nr4a1, Nupr1, Osgin1, Pde4b, Pdgfra, Pdia3, Pgd, Pgrmc1, Phlda1, Pim3, Plaur,
Ppp1r15a, Prdx6, Ptges3, Ptgis, Ptgs2, Rassf1, Rcan1, Reg3g, Resf1, Retnla, Rgcc, Rhob, Rhoj, Zfp36, Rpl22l1, Rpl27a, Rpl39, Rps14, Rps15, Rps27rt, Rps28, Rps6-ps4, Rsrp1, S100a6, Scd1,
Scgb3a1, Scgb3a2, Sdc4, Selenbp1, Serpinb6a, Serping1, Serpinh1, Sertad1, Sgk1, Skil, Slc12a2, Slc25a25, Slc38a2, Slc3a2, Socs3, Sqstm1, Srxn1, Stk25, Tagln, Tcim, Tgm2, Thbs1, Timp3, Tiparp, Tnfrsf12a,
Tob1, Top1, Tra2b, Tsc22d1, Tsc22d3, Txnip, Txnrd1, Ubb-ps, Ubc, Uba52, Upk3b, Wfdc2, Wsb1, Zbtb35, Zfand5, Zfp36l1, Zfp526

Down-regulated or lower (357):
2210419D22Rik, Abca8a, Abcg1, Ablim1, Abracl, Ace, Aco2, Acta1, Actn4, Adgre5, Adh1, Adipoq, Adrb1, Ager, Agrn, Alas2, Anapc5, Aplnr, Arap2, Arhgdia, Arhgdib, Arhgef12, Arhgef18, Arid1a, Armcx1,
Arpc3, Arpc5, Atp1a1, Atp1b3, Atp5f1a, Atp5f1b, Atp5mc3, Atp5mj, Atp5pd, Atp5pf, AU020206, B230219D22Rik, B2m, Baiap2l1, BC028528, Bcam, Bgn, Bnip3l, Ca2, Ca3, Ca4, Caskin2, Cav1, Cav2, Cavin2,
Cbr2, Ccnd1, Cd34, Cd47, Cd74, Cd81, Cd9, Cd93, Cdh1, Cdh5, Cers2, Cfl1, Ckm, Clec14a, Clic1, Clptm1, Cnn2, Col1a1, Col1a2, Col3a1, Col4a1, Col4a2, Col5a2, Col6a2, Col6a3,
Copa, Cox4i1, Cox6b1, Cox6c, Cox7a2, Crip2, Ctnnd1, Ctsc, Ctsh, Ctsl, Ctss, Cxcl12, Cxcl15, Cyfip1, Cyp1a1, Cystm1, Cyth3, Dag1, Dazap2, Dctn2, Ddx17, Ddx39b, Dennd2b, Dmkn, Dnajc8,
Dtx3, Eef1a1, Efhd2, Egfl7, Ehd4, Eif4g3, Eif5a, Eln, Elovl5, Eno1b, Erdr1x, Ets1, Fasn, Fbln5, Fbn1, Fhl1, Fmo1, Fn1, Gimap4, Gja4, Gm10335, Gm11702, Gm12481, Gm13430, Gm13889,
GM19558, GM19974, GM20253, Gm3150, Gm4076, Gm5805, Gm8225, Gnai2, Gnb2, Gng11, Gng12, Gng5, Golga7, Gpam, Gpx3, Gucy1a1, Gucy1b1, Gyg1, H2-Aa, H2-D1, H2-Eb1, H2-K1, H2-L, H2ac23, H3f3a,
H3f5, Hacd1, Hadh, Hba-a2, Hmgn2-ps1, Hnrnpk, Hopx, Hpcal1, Hpgd, Hyal2, Dap, Icam2, Ifitm1, Ifitm3, Igfbp3, Igfbp4, Igfbp7, Igh-VJ558, Iigp1, Impdh1, Iscu, Itm2b, Itpkb, Jup, Kctd10,
Kdr, Kit, Krcc1, Krt4, Lamp1, Laptm4a, Lck, Ldha, Limch1, LOC100044627, LOC100503721, LOC381765, LOC665506, Lpcat1, Lrrc58, Ly6a, Ly6c1, Lyz1, Lyz2, Macf1, Maoa, Marcks, Mbnl1, Mfap2, Mfap4,
Mprip, Msn, Mtch1, Mxra8, Myadm, Myh1, Myl1, Mylip, Myzap, Naa38, Napsa, Ndufa1, Ndufa13, Ndufa3, Ndufa6, Ndufb11, Ndufb5, Ndufb8, Ndufs1, Ndufs2, Neat1, Nedd4, Nherf2, Nme2, Notch4,
Npr2, Nrep, Nrp1, Oaz2, P4hb, Pabpc1, Pabpn1, Paip2, Pam, Pdgfb, Pdlim2, Pdpn, Pebp1, Pfn1, Plpp3, Postn, Ppia, Ppic, Ppid, Ppp1ca, Prickle1, Prpf8, Prx, Psma2, Psmb7,
Ptma, Ptms, Ptprc, Pmp22, Rab11b, Rab15, Rac1, Rack1, Rag1, Ramp2, Rasip1, Rbms1, Rcsd1, Rdx, Rere, Rmnd5a, Rpl19, Rpl23a, Rpl26, Rpl28, Rpl31-ps12, Rpl4, Rpl7, Rpl8, Rplp0,
Rplp1, Rps18-ps6, Rps23, Rps27l, Rps3, Rsu1, Rtl8a, Rtn4, S100a16, Sar1a, Scn3b, Scnn1a, Sdhb, Selenof, Selenop, Sftpd, Sh3bgrl, Shank3, Shisa5, Slc25a37, Slc25a39, Slc25a4, Slc25a5, Slc34a2, Slco2a1,
Smad6, Snrpe, Snx17, Sod3, Xdh, Sox13, Sox18, Sox4, Sox7, Sparc, Spns2, Spock2, Srsf5, Ssr3, Stk38, Stmn1, Suclg1, Tagln2, Tbx2, Tceal9, Tcf21, Tek, Tgfb1, Thbd, Tie1,
Tjp1, Tln1, Tma7, Tmbim6, Tmcc2, Tmem100, Tmem147, Tmem176b, Tmem50b, Tmsb4x, Tmt1a, Tnnc2, Tomm6, Tpt1, Trib2, Tspan13, Tspan7, Tuba1a, Tuba1b, Tubb5, Txndc5, Ubald1, Ube2e3, Ucp2, Uqcrc1,
Vamp3, Vdac3, Vim, Wasf2, Ypel3, Ywhae, Zdhhc8
